Organism: Homo sapiens
Source: Harmonizome dataset CMAP Signatures of Differentially Expressed Genes for Small Molecules
Set type: small molecule perturbation
Association: gene-small molecule associations by differential expression of gene following small molecule perturbation
Measurement: gene expression by microarray

Increased expression (99):
- ZNRF4 (zinc and ring finger 4)
- IL1R1 (interleukin 1 receptor type 1)
- SAMSN1 (SAM domain, SH3 domain and nuclear localization signals 1)
- CD80 (CD80 molecule)
- DYRK3 (dual specificity tyrosine phosphorylation regulated kinase 3)
- CORO7 (coronin 7)
- POU6F2 (POU class 6 homeobox 2)
- NRXN3 (neurexin 3)
- PRLR (prolactin receptor)
- PDK2 (pyruvate dehydrogenase kinase 2)
- LDLR (low density lipoprotein receptor)
- SOX21 (SRY-box transcription factor 21)
- COL6A1 (collagen type VI alpha 1 chain)
- PRR5L (proline rich 5 like)
- GRM8 (glutamate metabotropic receptor 8)
- GUK1 (guanylate kinase 1)
- OR7A10 (olfactory receptor family 7 subfamily A member 10)
- DCX (doublecortin)
- CCDC181 (coiled-coil domain containing 181)
- NOL10 (nucleolar protein 10)
- FZR1 (fizzy and cell division cycle 20 related 1)
- CDH2 (cadherin 2)
- EPYC (epiphycan)
- SCARA3 (scavenger receptor class A member 3)
- SHISAL1 (shisa like 1)
- GAMT (guanidinoacetate N-methyltransferase)
- IL2RB (interleukin 2 receptor subunit beta)
- PPFIBP2 (PPFIB scaffold protein 2)
- TNFRSF9 (TNF receptor superfamily member 9)
- CLCN4 (Cl-/H+ antiporter 4)
- EGFR (epidermal growth factor receptor)
- ICOSLG (inducible T cell costimulator ligand)
- SLC17A2 (solute carrier family 17 member 2)
- NR6A1 (nuclear receptor subfamily 6 group A member 1)
- PCDHB13 (protocadherin beta 13)
- CSTA (cystatin A)
- PRDM14 (PR/SET domain 14)
- NOVA2 (NOVA alternative splicing regulator 2)
- PFKFB2 (6-phosphofructo-2-kinase/fructose-2,6-biphosphatase 2)
- DSCC1 (DNA replication and sister chromatid cohesion 1)
- SLC4A4 (solute carrier family 4 member 4)
- PPARD (peroxisome proliferator activated receptor delta)
- TOX3 (TOX high mobility group box family member 3)
- IGH (immunoglobulin heavy locus)
- DDX4 (DEAD-box helicase 4)
- LPAR1 (lysophosphatidic acid receptor 1)
- ZNF639 (zinc finger protein 639)
- TAS2R1 (taste 2 receptor member 1)
- EFHC2 (EF-hand domain containing 2)
- HSPA6 (heat shock protein family A (Hsp70) member 6)
- PDLIM4 (PDZ and LIM domain 4)
- FBXO40 (F-box protein 40)
- TCN1 (transcobalamin 1)
- OSGIN1 (oxidative stress induced growth inhibitor 1)
- CHAD (chondroadherin)
- ICAM1 (intercellular adhesion molecule 1)
- COL1A2 (collagen type I alpha 2 chain)
- GPR68 (G protein-coupled receptor 68)
- HSPA12A (heat shock protein family A (Hsp70) member 12A)
- LRP12 (LDL receptor related protein 12)
- HFE (homeostatic iron regulator)
- ELAVL2 (ELAV like RNA binding protein 2)
- COL5A2 (collagen type V alpha 2 chain)
- GRIK5 (glutamate ionotropic receptor kainate type subunit 5)
- GABRP (gamma-aminobutyric acid type A receptor subunit pi)
- LRP1 (LDL receptor related protein 1)
- LINC01587 (long independently transcribed non-coding RNA 1587)
- DNAH3 (dynein axonemal heavy chain 3)
- FOXD3 (forkhead box D3)
- MYH15 (myosin heavy chain 15)
- TCF7L1 (transcription factor 7 like 1)
- CALD1 (caldesmon 1)
- PLXNB1 (plexin B1)
- KLK13 (kallikrein related peptidase 13)
- TEF (TEF transcription factor, PAR bZIP family member)
- CCR2 (C-C motif chemokine receptor 2)
- MYO9B (myosin IXB)
- CXCR3 (C-X-C motif chemokine receptor 3)
- SYNDIG1 (synapse differentiation inducing 1)
- RBBP4 (RB binding protein 4, chromatin remodeling factor)
- PMEL (premelanosome protein)
- EVI2B (ecotropic viral integration site 2B)
- CHL1 (cell adhesion molecule L1 like)
- SLA (Src like adaptor)
- RUNX1 (RUNX family transcription factor 1)
- YWHAH-AS1 (YWHAH antisense RNA 1)
- APOE (apolipoprotein E)
- HR (HR lysine demethylase and nuclear receptor corepressor)
- TUBA4B (tubulin alpha 4b)
- CFAP69 (cilia and flagella associated protein 69)
- KALRN (kalirin RhoGEF kinase)
- RAB30 (RAB30, member RAS oncogene family)
- RGCC (regulator of cell cycle)
- VPS53 (VPS53 subunit of GARP complex)
- ZNF767P (zinc finger family member 767, pseudogene)
- MAPK8IP3 (mitogen-activated protein kinase 8 interacting protein 3)
- H1-5 (H1.5 linker histone, cluster member)
- FRMPD1 (FERM and PDZ domain containing 1)
- SLC43A3 (solute carrier family 43 member 3)

Decreased expression (97):
ABHD14A AFAP1 ARHGAP45 ARMC6 ARRB1 ASPHD1 BCAS1 BCL9 BTF3P12 CAPG CBX7 CCDC85C CCZ1B CHKB CHST12 CLDN1 CLUHP3 COCH CWF19L1 DGAT1 DUSP8 EAF2 FAAH FHIP2B FOXRED2
FSTL3 FUZ FZD2 GATB GNB1L GNL1 HDAC4 IFI27 IFI6 IGSF1 IRF6 KRT13 KYAT1 LIG4 LOC202181 METTL16 MICAL3 MNX1 MOCS3 MSMB MUM1 MXD3 NDUFAF7 NFE2L3 NPFFR1
OSMR PACSIN3 PCBP4 PCOTH PCSK7 PGP PIM2 POLL POR PSTPIP2 PTK6 RAD54L2 RBL1 RHOF RIBC2 RPH3AL S100A4 SCAMP4 SH2B3 SH3GLB2 SLC44A1 SND1-IT1 SPIDR SPSB1 SSBP3
STX5 TDRD1 TIMM50 TNS2 TPCN1 TRAF2 TRAPPC14 TRPC4AP TUBGCP5 UBTD1 VWA1 WLS WWC2 XK ZC3H3 ZNF136 ZNF211 ZNF329 ZNF74 ZNF747 ZNF862 ZNHIT2

Set: droperidol-5690
